Organism: Homo sapiens
Source: Enrichr library Drug Perturbations from GEO 2014 (part 2 of 3)
Set type: genes differentially expressed after treatment with a drug or compound
Resource: http://www.ncbi.nlm.nih.gov/geo/

Up-regulated or higher, continued:
AW974076, LOC283112, FDX1, BF589421, AU146418, ANKRD13C, BC029166, OPRM1, BF224436, MASP1, AF090893, ID4, MYORG, AL110133, BC028693, PPP1R17, TDO2, NCOA3, AB037854, LINC00921, LOC729296, ANKRD20A13P, R32647, SERTAD2, W87300,
EPB41L4A, IGDCC3, SPNS3, ZFTRAF1, SLC30A4, AI360054, ARIH2OS, BE465277, AI692401, SYNJ1, HSPA1B, RFLNB, GUCY1B1, TMC5, ALDH7A1, ANKRD44, LAYN, BG054833, BC037784, PAX1, BF511893, BLTP3B, WDFY3, TMEM33, ZFYVE16,
SCAND2P, SLC12A2, AI143909, LINC02880, LOC100132661, MORN1, MYBPC1, AJ011598, SEMG1, PURB, LOC100128830, EXO5, AA031499, AI123939, 240315_AT, ZNF529, KLF5, AA001390, SOBP, C2CD4A, BF111276, NYX, UROS, BC019842, T87178,
OR4F29, FAM170B-AS1, SAXO6, SIAE, CARNS1, AU121725, KIR3DX1, C1GALT1C1, AW960454, ZNF551, CD2AP, NMNAT2, DMD, DCAF1, METTL4, AV652328, CCDC181, AW207824, BF676361, TEX47, JAM3, AF130047, PIK3C2A, ATXN1, SASS6,
RND1, GTSF1L, EEF1AKMT2, ZNF273, AF086079, SLC38A6, PTPRK, ZNF300, LEMD1-AS1, BC036897, DKK1, TOR1AIP1, ZDHHC14, CLDND1, PCGF5, BE674182, BC031271, SNTG1, AF131844, LOC100507100, HMGCS2, ASPA, LOC283737, BC034565, AU144979,
LOC339803, 235803_AT, AU140866, SCAMP5, C2orf68, AU150817, SNORA65, SERPING1, AL079309, EPHA7, TRA2A, TAF1D, CROCC, TNKS2, ASH2L, LOC100506748, PRKG2, CDC25C, LOC100507423, BPIFA1, ATF1, AI254013, SBF1, BC039458, ASCC3,
SLC17A9, AW419203, PPP4R3B, 233042_AT, TMEM267, ATP7B, TIA1, ARL2BP, AI498395, APOL6, AK023427, PCAT4, RAD54B, CACNA1S, PDIA3, SP2, ELAVL2, ZC3HAV1, AF334589, AL833111, AI692593, VPS54, GAS2L3, ARK2N, PP13439,
ARSI, ADAM19, AL049337, RAB5A, SLC22A23, AA416829, AI372850, W87781, AI380514, GAD2, SYT7, U80761, 244628_AT, AW296110, NCK1, N4BP3, GSTM3, GAB1, PFKFB1, PSG6, ANKRD45, HSPA13, RUNX3, OSGEPL1, CMPK2,
NYNRIN, PRSS58, ATMIN, ATP6V0D2, BC035983, DCAF12L1, BC036114, ESYT2, KCNA5, KLHL28, FANCA, AW974910, SCGB2B2, PTPRC, HEATR5A, BC028044, AF118091, ATP6V0A2, AK022464, SERINC5, SATB1, BC030092, ATRX, COL6A6, TCAF1,
LRP8, TRAK1, ANP32D, BC033960, MEX3D, CD80, R76828, TAS2R19, BC032767, AL038125, MBNL2, LOC388692, EIF4E, MMP15, LACTB2, IFNL2, FANCM, PCSK6, AI424238, RAP1GDS1, LOC100507630, AI700476, LMF1, AI792698, BMP8B,
IRS2, JPH3, ZNF252P-AS1, TP53AIP1, TMPRSS12, SALL2, AI589190, AU153281, LOC93463, CEBPA, FAM87A, ITGA7, AV702197, DST, AA702409, BC024732, DRC8, FNTB, VCPKMT, BE504582, GALNT16, SOX10, AK094364, ZFP36L2, EEF1D,
PDK1, SEC61B, 242189_AT, AK024624, PDE4DIP, EPB41L4B, WNT2B, NUDCD2, T82147, TMEM170B, IL6R, AI090720, BC027448, BM468397, INPP4A, AW450501, AF113678, IFNGR1, LY9, DSCAML1, GRK3, NCOR1, AI139990, AW451624, BE671727,
CDC14B, PRPF40B, IL1R1, AL833493, ITPRIPL2, AW590090, BU687162, CLINT1, TOGARAM1, NXT2, U64494, TTLL10, CCDC163, BC040907, SLC25A40, ZNF204P, AI671177, WASL, YWHAEP7, LOC100287210, RAB3IP, TRIM36, 216545_AT, AK022804, SRSF4,
ANK3, H2BW4P, POLR3K, CPEB3, MCF2, ZMYM4, TFAP2A, OLR1, NAB1, NEDD9, LOC550113, MST1L, AI056879, CD1A, NCF4, TUBGCP4, TMEM88, MSI2, LYNX1, GREM1, BE672045, N64834, IFT80, CRACD, SESN2,
216814_AT, AK097135, BAHCC1, SLC39A14, AI820804, AK022838, AFF4, PRB3, DPF3, KANSL3, DNAH7, SMAD4, BDNF, BU689085, 240772_AT, DENND11, TSHR, 1566047_AT, MYO3A, CFAP418, AI001880, FANCC, AV736725, IFT54, CD96,
1569569_X_AT, CRYBG3, GLYAT, MTOR, STAB2, ADAMTS9-AS2, AL359560, AF318340, AK093324, OPTC, CR1L, ERGIC2, NR1D2, OGFRL1, AA436887, OR1D4, AF085936, TGFBR2, BHMT, AU145140, LOC100130097, OCIAD1, ZNF800, CFLAR, BC042451,
IRX4, AF383948, MED28, 234396_AT, AK093301, LRP6, GIMAP5, RNF207, IFT140, IPO11, ZNF148, OR2K2, AK027174, AK097085, TP53TG3B, ZBED5, IRF8, OR5E1P, AU144136, OSBPL11, PHF20L1, SEC24A, CPEB4, SHOX, T70280,
CHKB-CPT1B, AI709335, REXO6P, LINC00567, ABCB10, ADAM2, ANKRD23, SMARCD1, FAM162A, CEP57, D60438, SLC35F5, C5, BC042491, AI356003, AI034351, HMGCS1, GLRA3, CCDC60, AW014249, GAREM2, GPLD1, AI277314, 240010_AT, TTF2,
AI254165, 1570107_AT, TMCC3, AW237316, MIGA1, ZNF548, PRKRIP1, SCN2B, KDSR, ZNF733P, 243925_AT, LPGAT1, KLK5, KCNK2, ZNF143, TMEM161B-DT, AW242899, SLC35A1, LOC100130705, GART, BC036606, RHBDD1, AI146812, COX4I1, ITLN1,
KCNMA1, SLCO1C1, AGAP4, LOC100507670, MYO16, CFAP210, PROSER3, ADAM7, SERINC4, AL711520, URGCP, NKX2-2, AI922972, IRAK4, BC015101, AI025795, TBC1D2B, AF047245, ENAM, TBC1D10B, FAM133A, AW293422, NDE1, CDK14, CELF2,
LOC100652770, TFDP3, FHOD1, SFR1, LOC100287534, RAC1, DICER1, TMEM94, R40515, CFAP69, ATP2A2, AA808011, H19, KCTD10, PEX26, CXCL2, LOC100506606, GLP1R, BC013917, RNF38, NEGR1-IT1, B3GAT2, PKP1, ANOS1, TCEAL8,
AK024600, BE675324, AV760302, ENPP4, ATRNL1, R45266, AA601042, RNF168, BICC1, NRP2, SLC8B1, AA283816, BF510602, REXO2, CHML, EPB41L5, AA682452, ASB2, MAGI1, BPIFB2, AF210650, SGSH, RASA2, SLC25A13, KLHL27,
HFE, HPGDS, A2M, SPMIP5, MALT1, ORMDL1, SLC26A7, KIF25, NR2C1, NAALADL2, RNF43, ALOXE3, LOC100507281, 235889_AT, BF508930, ZDHHC2, LOC100506172, BF110131, DTX3, RBM25, BF511594, LOC100129461, ATG14, SCARB2, BAX,
LYST, FCHSD1, GSX1, AL831875, PDE9A, 1569568_AT, 1552972_AT, AW663951, BF196252, ODF2L, CHD2, PNRC1, MAMDC2-AS1, AU147577, PPP1R1C, SH2D1B, PSMB2, AK000806, 241658_AT, PAK2, ZBTB2, ANKS6, RAB27A, LOC100505986, AGT,
GTF2A2, EMC7, DPP4, BF589232, TEX29, BRD2, NUTF2, AA770235, AF086099, H24302, ADGRF4, POLN, CNOT4, AI832594, CALD1, ADPGK, TMEM168, CDH10, PTPRCAP, TOX3, CIDEC, FAM95B1, LOC100129449, CCDC112, ATP8B2,
AU145293, 244078_AT, LRRC59, AF147403, SERTM1, AL512726, AL117546, UGT2B15, ZNF688, CRACDL, IGHV3OR16-13, CAPS, BE567130, AW081657, 244778_X_AT, TLE1, STATH, TTTY11, BM985423, NEAT1, PATJ, DSE, BU618690, DUSP22, LOC100132025,
HRH1, COL4A6, ATP9B, SORL1, 243554_AT, N51961, EXTL2, AF113675, AU157881, BEND5, AI475124, AV700403, GADD45A, YAF2, F5, CAMSAP2, LOC100506314, KDM8, FAM124B, EFCAB5, NDUFA10, N33393, ESYT3, PLPPR2, LOC100128993,
IRAG1, CGAS, AF339789, ZDHHC21, CFAP91, LOC400965, C4orf17, C4orf36, AL048216, CLEC2B, LOC151760, TNFSF4, AI287817, RHBDL2, GPRIN3, CDK15, AK026387, DRP2, BRAF, AW628605, NUDT12, SMIM7, AHI1, ARHGAP5, NAMPT,
LOC285778, SNRPB2, ENPP5, EBF1, CBR4, AK024998, AI629041, VAMP2, CTC1, TRIB1, LRTM3, BC036406, WLS, BMP15, AK025182, STK4, NUS1, LOC440896, ERO1A, TRAPPC2, MS4A1, ELF4, KLHL35, BI599409, TTPA,
RBBP6, BE502455, LINC00470, SEPTIN11, KCNC3, CTNND1, SLC35D1, TTC9, TUBGCP6, BE156526, TAF15, SLC26A11, C2CD2L, CYTH2, ADH1B, PSG3, AA969517, AA825721, AA861440, NADK2, LYN, SRGAP2, GNAL, BF995452, LOC100507455,
BC042590, BE858194, TRPM3, BCL9L, RAPGEF2, EFCAB13, T58048, TRPV1, AI539443, BROX, AA044825, BG231709, CD74, RNF128, NXF2, HMOX1, OR5I1, DPY19L4, TMEM144, CREG2, PLEKHG2, CACNA1G-AS1, AK022413, BG188352, TMEM38B,
PPFIA2, LRRC27, MAS1, HSDL2, R24061, 220881_AT, BMP2, SPIN3, BTLA, LENG8, IGHM, BC009051, TUB, SUCLG2, SPAST, AW007318, BE644953, AI024808, CCL20, TTC41P, LOC729852, SLC9B2, MIRLET7BHG, LOC643659, SYNGAP1,
HNF1B, R41988, LUC7L2, PKD2, AA506997, N74195, AU158247, LAMTOR3, CXADR, FBXO8, 209353_S_AT, BRWD3, CAB39L, BC041981, N66727, MARCKS, MAP3K20, TACR1, AA769410, LOC338799, BF840360, TSPAN12, 220876_AT, LOC257358, BF433826,
AP1G1, AKR1C1, AI697699, AA776829, TWSG1, BC034024, DCAF8, SLC7A6, ZCCHC24, TFIP11, GHSR, JPH1, AIFM3, SENP2, ANTXR1, AK095268, GPR55, 213561_AT, 1565611_AT, ADAM23, UAP1L1, SEC23IP, WAPL, ZNF292, HNRNPH1,
SPAG1, ZBED11, STX12, CDK12, RELA, KLHL34, ID2B, ZHX1, KIF14, CADM2, SIRPG, 243781_AT, SLC35F2, H68862, 242113_AT, HOXB6, LOC100129603, LOC283665, PDZRN3, AMBN, TNFRSF21, MUC5AC, GLB1L3, SRD5A1, SFXN1,
AW135003, BC041449, LOC100507226, MYO1D, TAB2, ZIC3, TRAPPC10, SCD5, PKNOX2, FUBP3, 220514_AT, BF512903, TMEM45A, LTF, C20orf203, CCDC28A, NBR1, SLC18B1, AA702930, FOXR2, SLAMF7, STING1, APC, KMT2C, ST6GAL1,
RGS8, GATA1, PPP4R3A, AV699911, AL832691, 242326_AT, AW590588, NOVA1, FBXO43, 243319_AT, AW771908, AU158432, LZTR1, BAIAP2-DT, BE856028, CALHM5, WNT4, RGCC, BC038203, CNKSR2, ZNF213, LINS1, ELAPOR1, AF087974, BTC,
POT1, FER1L6-AS1, AW974481, TRIML1, FAM201A, AK024882, BAIAP2, LIMK2, PHF12, ZNF687, AI122709, LPAR6, KLF12, LINC-PINT, BC000772, BC041883, SNX16, LINC00460, AK097122, ARMH1, MYLK, RIOK3, TSHB, AI040305, FER,
WDR17, N46349, 232218_AT, NSG1, WFDC10A, LOC100288198, AF319957, BC028670, FSTL5, AP1AR, TTYH3, SND1-IT1, OSGEP, 1553446_AT, AW138247, RBL2, SYN3, PRRG4, ELMOD2, CD79A, OLMALINC, ZSCAN31, SPG11, PHC1, GATA6,
CHL1-AS2, AW979276, VCY1B, CARINH, TRDMT1, INSIG1, CPD, PATE2, KIAA1210, C11orf71, IGF2BP1, CDKL1, TMEM200B, PPP1R2C, LOC729291, BF513233, FRS3, QSER1, ZNF75D, 244373_AT, LOC100287584, MYO9A, KLF8, BC012155, CHD1,
SLC51B, AI935710, SERTAD3, WDR1, AI349737, LOC646482, ARHGAP24, LRGUK, AA054125, GLP2R, AK026743, ERF, AI796076, RIMBP2, 217615_AT, BE219380, EML6, C1orf116, PPP6R3, RIC1, AI564075, STRIP2, RHOV, DRC7, EFHC2,
AW293296, BC043576, CORO2A, LOC100510080, 1553355_AT, KAT6A, 243514_AT, MMP12, AK097618, ALG10B, NLRP8, CHORDC1, BBLN, BC028623, AA826176, BG403162, PRR23E, IL18RAP, PREX2, NALCN-AS1, PABPC1L, AI732181, RAB4B, SLC20A2, MIF4GD,
D81004, PAX7, SCRN3, AW138143, BC040569, TYRP1, TDRP, MRPS15, FBXW7, 230675_AT, CCSER2, CDHR5, 242717_AT, TET3, BC040318, TM4SF1, LINC00957, AK094548, 230350_AT, AHNAK, MYOM3, SCN2A, SHE, LMO1, UNC79,
TBL1XR1, 244172_AT, PIN4, SHISA6, AK024576, AI004800, AK024940, CCDC126, SPMIP3, GARRE1, LRRC25, AA683356, LOC100130428, AVIL, TCF3, CDK13, FKRP, LDLRAD4, LOC100507410, LOC100130476, SNCA, 242245_AT, DENND1B, MYLK2, AW953994,
M1AP, 1557383_A_AT, AI740460, BC020883, RORA, INO80C, LDB2, DBP, AA088446, LOC338963, CCR8, ENO1-AS1, SORBS1, 242374_AT, AF086037, ATXN3, ATAD1, PGM2, MLXIP, MERTK, AF086074, AW451812, AA031832, BM968994, SLC13A3,
GABRB2, CCR2, SEC23B, IPCEF1, CIRBP-AS1, AA738314, HTR5A, EGLN1, LOC100506360, LRRC37B, KIF1A, GTF2I, BLOC1S6, KLF3, SPINDOC, AW292508, BF514597, SH3RF3, CREBRF, RBM8A, LINC00907, CRIM1, SHROOM1, USP48, BC016865,
AI939596, FYTTD1, MCPH1, NOL3, PHLDB2, TCHH, RBMS1, MDM4, AL832894, AI970148, AK092991, CD52, AW770669, AI868267, NAGA, LOC100506992, DNAJC24, AK024543, BC041880, HMGCR, AA234091, AA824624, PIPOX, BF194875, SCGB2A2,
LINC01558, EDIL3, MAVS, 216413_AT, BC043271, ATL2, AI652899, FAT2, OGA, STX6, BC028598, BC041991, PCBP1-AS1, EPHA1-AS1, C5orf22, LINC01148, SKIL, AI055865, AK098548, BF512846, TBC1D22B, CEP70, DPYSL4, BE858697, CAMKMT,
ZYG11B, AI023335, BC034928, NUMB, AI765791, DCLK2, LOC100507194, PRKAR1A, MMP16, AA768919, DELEC1, BE467522, ZNF71, RANBP9, ACR, ZNF582, FMNL3, ARID4B, SLC22A24, MYT1, CC2D1A, IDH2, DHRS7, SCIMP, BC041355,
PAK1, AA761331, ERMN, 228215_AT, BQ025203, ZNF45, BC030624, DOCK9, TRIM62, NME8, LOC100506288, TSPAN7, MYSM1, H72914, ADPRH, 244296_AT, 240804_AT, AMER3, DAOA, BC037929, AI939471, SIKE1, LRRC37A3, AA902297, SLA,
AA779283, 1554951_AT, NPHP3, APOH, BF508891, WASF2, E2F5, PPARA, AI652926, BG772703, VPS53, UGT1A3, AI796222, PENK, PTK7, CYP2C8, GGNBP2, BC040884, N4BP2L2, CYP4F12, AI733360, DTYMK, ZNF740, CEP63, CYP4A11,
MIPOL1, BE670141, 236074_AT, UGT1A1, BC032032, AI458686, CIAPIN1, RAPGEF4-AS1, BE041583, AI307359, AI679812, CDT1, AI678258, GRIK2, AA703159, FBN2, AK026679, LBX2-AS1, HACE1, PECAM1, FBXL20, SLC9D1, HOTTIP, GPR183, BC007278,
BG036618, HNRNPLL, GLIS3, AL702091, THSD1P1, ZNF439, NSUN7, LOC100129129, AI953762, SACK1B, AF088024, LINC01312, ITPRID1, STRBP, SKI, LOC646701, FZD10-AS1, BC028842, GMNC, BANK1, JAZF1, DLGAP1, PAWR, LOC339260, AU152240,
LOC727787, KIAA1958, AI208754, FBXL21P, DDX6, YBX3, HINT3, PIAS1, LOC646778, SHISA9, SUCNR1, CCL28, W56760, 1559437_AT, SPTY2D1, RIPK2, AA621549, BE250537, IRS1, BC038725, KMT2D, ZNF792, ACADSB, 229710_AT, RHOT1,
EML5, LOC100506259, DEDD, PCDHB14, POU3F1, OR4D2, SMIM3, MYH14, BM976038, OR2L2, RCAN1, MGAT4A, PPP1R2, POLR1B, AU145431, MBTD1, LOC727924, LOC399753, KLHL13, 238902_AT, AK001582, SECISBP2L, CCNJ, SIAH1, KIF5A,
BC040184, IL33R, LOC100131053, ZNF826P, ANXA10, AW183655, AI870547, AK024909, OR8G1, PIK3CA, TRIM31, SAMD15, LOC441052, LOC729162, CD160, 242333_AT, CIB4, LCOR, CEP57L1, IL17RA, USP24, 242526_AT, AA417078, AI923944, GLMP,
AI538880, AW293453, BF109773, BM728567, CALHM6, BAHD1, TTLL11, AI091432, ZNF638, SERPINC1, AHCTF1, TBXA2R, LOC100507265, STON1, AI424847, H6PD, FYRD1, POU2F1, ABCA5, AI824976, LOC100505730, ETV3, PLEKHA8, AI674070, AI917293,
AW468943, PIK3C3, AK021633, WNT3, INTS10, TCIM, MEGF9, BNC2, AL833173, DPY30, RBMY3AP, SEPTIN12, NMT2, FAM120AOS, TAS2R14, PGRMC2, CEP126, TNFAIP3, RPS2P45, AW973078, BC035415, WDR86-AS1, REXO1, AI827993, BC030753,
GAS8-AS1, SLC12A1, AA988223, MSL2, AFF2, MYLIP, C6orf141, BHMT2, OR2S2, LRRN4, CILP, COMMD10, ELL2, AI076018, CEPT1, AK055438, ACAN, HAPSTR1, DBF4B, FLJ37035, AA262084, SPCS2, TCF20, HDAC6, AI821995,
AW382006, AA813859, YPEL1, BC043161, PCDHGA1, AI821085, AF070538, AK021468, BE739287, T91195, BC038762, RGL1, BC020926, NF1, CREB3L2, SRP72, AL137307, KIZ, NRG2, SRRT, GLCCI1, BF110186, MAN1A2, 240843_AT, SIX2,
BC038299, CCER1, OXCT1, DCD, LINC03040, TUBGCP3, TIRAP, AA223929, NUAK2, DNAAF4, BC038209, MPP1, ERO1B, GOLGA8A, KLHL22, NACC2, CYB5R5, AI076834, EEIG2, GPD2, BC013633, BI464772, NEFL, FHAD1, W58344,
221183_AT, SLC12A6, TAF1C, AA760738, RABL3, EPM2AIP1, AGPAT4, APBB1IP, LOC100506582, WHAMMP2, AHSA2P, LAMB4, FERMT2, AW195928, C2orf72, GPX3, AW136338, HTR7P1, BC018651, KIF11, FOXP1, AK022170, AKIRIN2, LMTK3, FSBP,
LOC100289230, CAPN13, SPICE1, AI610347, ZNF540, AW953952, BF854663, TCAM1P, CLEC4D, DMRT1, PTGER4, STOX2, SIAH3, SNTB2, STK17B, BG616498, PUS10, CBX2, BF510473, CLIP1, UBE3A, STRIP1, AW206419, AI887749, VASH2,
BC038379, NUB1, LOC644620, 240113_AT, AW339812, HEMGN, TMEM107, BC033260, SORBS2, GALP, PLGLB2, AW014108, PHRF1, 207779_AT, DLEU2L, PWRN1, AI671221, PDE6B, ZBTB33, AL043159, SOHLH2, AF362887, LAPTM4B, PRRT1, AK002041,
N4BP2L1, NOX5, KIN, SP4, PTPRO, LEKR1, FUT8, SNRNP200, AP1S1, NOL4L, AQP11, ZFY, PA2G4, ZNF701, 243252_AT, 242888_AT, TUSC3, SSH2, BU570602, NIPBL, PAXIP1, 238910_AT, ZFYVE9, ZBTB44, AW970888,
BG545582, CAMK2N1, ATP2A1, ARHGAP39, MSRB3, NSMCE4A, ANAPC11, SAP30L-AS1, RELCH, GYPE, AXL, ATE1, MYO1B, SEC14L1, AK025252, AW104578, HCRTR2, DLEU2, MALAT1, CNKSR3, BRCA1, RAB23, RUNDC3B, BC041352, SLC35E1,
ADCY3, CYP3A5, SPIB, CDH8, AI990122, BE467260, ZMYM5, MKLN1, UCP2, AARS2, EOLA2-DT, SCARA3, EIF4E3, 241162_AT, SUGT1P3, NUCKS1, AW074143, CSTF3, FBXL14, 241548_AT, AI587332, AW293174, SERPINB1, AW452392, SWAP70,
AK022065, RAB3C, LOC400794, BF508208, 237878_AT, BC031235, PRSS33, TAAR2, VENTXP1, SPATA17, FOXC2, KRTAP1-3, BC035700, BC041658, MYO7A, BC038746, BC039493, AV735587, GPR15LG, ADCY10, INSR, SPATA21, CACNB1, AI057226, RASD1,
207960_AT, SLC25A3P1, BC042072, VPS37A, BF830560, BC039357, 1563629_A_AT, FGF10, PLPP3, TRIM3, LCE1E, AI478850, AI032819, REXO1L1P, UBR3, STYX, DNAJC27-AS1, HMGN4, MUC3A, AA131302, INPP5D, BC043158, ALS2, BCAT2, DIRAS1,
CENPI, AKR1C2, AK025363, ETV1, BC035958, MGC2889, PCNX3, AI457984, AI306990, NKX6-2, CWF19L2, PEX3, CD27, PAK6-AS1, PPP1R16B, ZNF585B, HIPK3, AI761498, LOC100287728, AW134523, FBXL4, AI732969, CACUL1, GLG1, NHLRC2,
BF432875, ATP13A4, FLJ21369, TNFRSF11A, LOC100506090, GDF15, GTF2A1, UGT1A7, AF274942, ISL1, AK090649, PPP1R37, GPR87, MTMR9, BC040898, PRPH, SLC1A4, 1557270_AT, AU146536, AI690081, VDAC3, BC037789, AK027155, BC037970, TTTY7,
NAA40, PLAGL2, ZFP1, XIAP, UTP18, AI949435, LHFPL3-AS1, BC031345, ELMO1, 236765_AT, METTL5, AV738293, TMEM79, REM1, CORT, FZD8, NPHP3-AS1, CSPG4P1Y, IQCH, NSMF, SLC4A8, MUSK, SYNE3, LOC100506880, TNRC6A,
CCKBR, ITGB8, YAP1, PHF21A, MCOLN2, TBC1D32, MPPE1, PRDX3, AW015319, BI791845, AB028239, 238237_AT, SPRED1, BE674651, RAPGEF1, RHBDL3, AU145749, 243480_AT, SPTAN1, BRD10, AU144005, SLITRK2, SULT2A1, NCOA7, KLHL23,
CDC42BPB, LOC100129122, 241837_AT, KNL1, PLEKHG4, FOLH1, BC029533, MCOLN3, GULP1, ZNF337, KRT78, AW594033, BC040270, SLC15A2, AW002500, MACROD2-AS1, SPTLC1, AU144092, HAGLR, 244019_AT, CREBZF, LSAMP, ZMAT3, ARHGAP32, AI041161,
ZMYM2, VSTM2A, TANGO6, AW771958, NIPSNAP3B, PIK3IP1, XRN1, DNAJC21, LOC441086, HCFC2, CPLX1, SRPK2, NREP, PPA2, KRTAP4-12, RNF148, RFPL1, FERMT1, FCRL1, ZNF644, HILPDA, ST8SIA1, PTPN1, MUC20, EPPK1,
BRINP1, IFNAR1, AA927670, SNAP91, THBD, SP1, MC2R, AI973051, TNS3, COQ10B, ELK3, ROCK1, SLC25A35, KANK1, GAPVD1, DNAJB14, PRR12, IL1R2, JAKMIP2-AS1, MIR9-2HG, BC042433, LINC00938, ALG6, RAB2A, BQ023350,
MAPK4, AI476542, AI122555, FAM184A, AK021486, PTPN12, ABCC9, BC007549, MAGIX, BACH1, AK025323, CCL15-CCL14, KLK2, TNIP1, ZNF462, LINC00342, AI253622, CFAP206, RAB27B, ACVR1C, AK025297, SIGLEC17P, BC041855, DCUN1D5, BMP4,
MTSS2, BC017752, CASC16, TSPYL2, SYT15, PROSER2-AS1, AI002125, HHAT, SLC35B4, ACRV1, MROH2B, STEAP1B, CDK17, KY, AL137361, ANKRD12, AI810266, BF432945, ADAMTS15, SNHG17, SLC25A37, PGAP1, R98767, NCKAP1L, SHMT1,
PTENP1, AI143137, AI652703, MIR205HG, FCGR2A, 241217_X_AT, SUSD6, BLNK, PGGT1B, CD79B, BMAL1, GK, OR2H4P, SEMA4C, BE676753, 241042_AT, AI150144, SGCG, AI798680, AI651275, X52259, BLVRA, LIN7C, BCOR, REPS1,
PDE1C, AL157491, AL833074, ARL17A, BF000597, AL080060, AL832530, DAPP1, H93043, PIK3R3, ZNF709, HECA, CC2D2A, NAA16, IGFBP5, AI125308, AI792495, VPS16, GCNT7, SOX15, NAAA, NUDT16, FMO5, ZNF781, BE674964,
SLC38A4, THUMPD3-AS1, TTTY8B, POLQ, AU147926, AW664947, NETO1, NIPSNAP3A, CORIN, AA928542, PPM1E, AI638195, TYRO3P, SLC6A12, APOBEC2, DKK3, SLC25A5-AS1, SPATA46, DHRS13, RSU1P2, APBA2, ENTPD4, MLLT11, CMAHP, AL080215,
FOXF2, PTK2, AI374756, LINC02076, FUT9, UFL1, DOK5, ALG5, BC035063, RGS5, ZKSCAN3, BC039122, KYAT1, ATN1, STBD1, AI078248, SH2D2A, DENND1C, LOC399900, LRIG3, IMPA1, ARHGEF7, AW969803, NOS1, PLPPR1,
ESR2, AK023462, SCUBE3, AK024532, AV764378, FAT3, TBC1D7, 235759_AT, HEY1, AK096687, SLC39A8, ENPEP, HNRNPM, T71269, 231111_AT, FRAS1, G6PC2, BC042638, TPT1-AS1, BEST1, FLVCR1, KMT2A, SOX21, NEDD4L, COBLL1,
MIA2, AI088707, AI459175, MAN1A1, ATG2B, XPO1, 223641_AT, NKAIN3, TEX28, BC043385, EXOSC3, PCF11, GABBR2, NFYB, HSF2, LOC646626, AI697622, CEP97, AF119913, ITSN2, ANKRD13C-DT, ZMAT1, PARVG, 242797_X_AT, TMTC1,
PABPN1, PEX19, HIP1, ADCYAP1R1, ZNF550, THY1, OR51B6, CCM2L, WDR20, BC010527, CUL2, RGS16, TET1, CNTNAP3, 242424_AT, USP34, FAS, AI076172, AA507442, IGFL2, AF075106, LOC100506088, LOC100506907, FIZ1, FBXO9,
IL10, TRHDE-AS1, LOC100506047, PHF3, SV2C, U31738, BQ027266, SEC61A2, ZNF138, MEP1B, LOC100507419, AKT3, POLR3B, ORC2, AI939629, AK023690, AA702963, LZTFL1, OR10C1, AA916568, LY86-AS1, TUBB4A, AJ012680, KRTAP9-9, CBARP,
BE397239, BMP2K, NEBL, LINC00597, ACSM2A, BC022406, AK024914, CTXN3, ANKRD50, AK026502, ZNF571, AF052160, AW340175, SHROOM2, NR4A1, LINC00608, ZNF226, AF119901, PLCXD2, WDR33, SMARCA2, BCAR3, C14ORF91, 241697_AT, BF514509,
AL833045, AA811657, BC020562, LRATD2, PCDH8, BE550048, BU617042, PAFAH1B1, CACNA1E, LOC100505712, BC037915, ZNF81, AV700339, NCALD, 236215_AT, AU144900, CCN6, AW467480, GNAI3, 241530_AT, JRK, SETD7, FOSL1, LINC00674, BE147896,
UCHL1, AW081685, BC035410, AW298167, PCMTD1, AL117464, SSBP2, ABCA4, SPTBN1, JHY, AF290476, AI199850, HOXC10, AL050175, ABCB9, AK022424, POU2AF3, GAS1, CDIP1, AF147432, AW614107, GABRA2, AI807627, AW293456, CASK,
CCDC14, ARHGAP35, LMBR1L, AA204752, SKAP2, AK022801, GALNT5, TMEM234, PSEN1, 231604_AT, C1QTNF3, AW118819, PLEKHH2, TUBB1, SLC6A4, POGLUT1, SYPL2, LOC100507117, SIPA1L3, AL134420, LOC653739, PELO, MAPT-AS1, DAOA-AS1, APMAP,
C5orf46, 240125_AT, SIX4, LOC221122, GPR135, USP6NL, BC042499, BF001177, AW292846, RNF213, ID1, FUS, MEF2C, LMBR1, 242703_AT, AW449100, CSTF2T, LOC145757, COPS7B, AI056872, XK, VSIG10L, NEK6, 240985_AT, AK024876

Gene set: estradiol homo sapiens gpl570 gds3283 chdir
Study: GDS3283
